Organism: Mus musculus
Source: Enrichr library RNAseq Automatic GEO Signatures Mouse
Set type: genes differentially expressed between conditions of a GEO RNA-seq study

Up-regulated or higher (250):
Actg1, Ahcy, Ahcyl2, Anp32b, Anp32e, Arhgap11a, Arhgap19, Arid3a, Aspm, Ass1, Atad2, Atad5, Atic, Atp2a2, Atp5f1a, Atp5f1b, Atp5mc3, Atp8b2, Aurkb, B4galt1, Bcl2l11, Bhlhe41, Birc5, Brca1, Bub1b,
C1qbp, Cacybp, Calm3, Calr, Canx, Caprin1, Cbx3, Cbx5, Ccna2, Ccnb1, Cct2, Cct3, Cct7, Cct8, Cd44, Cdc25a, Cdca7, Cdh17, Cdk4, Cenpe, Cenpf, Chaf1a, Cip2a, Ckap4, Clic4,
Clspn, Creld2, Cs, Cybb, Dck, Dek, Cit, Dnajb11, Dnmt1, Dtl, Dut, E2f2, Eif2s3x, Eif3l, Eif5a, Eno1, Etf1, Ezh2, Fcrl5, Fosb, Foxm1, Fut8, Gapdh, Gart, Gm5641,
Got2, Gpx1, Grn, Gspt1, H2ax, H2az1, Hdgf, Hdlbp, Hells, Herpud1, HIST1H2AP, Hjurp, Hmga1, Hmgb1, Hmgb2, Hmgn2, Hmmr, Hnrnpab, Hsp90aa1, Hsp90ab1, Hsp90b1, Hspa5, Hspa8, Hspd1, Hsph1,
Hyou1, Ighg2b, Ighm, Ighv1-55, Ighv1-9, Ighv4-1, Igkv1-117, Iglc1, Iglv1, Impdh2, Incenp, Ipo5, Ipo7, Itgb1, Kars1, Kcnn4, Kif11, Kif20b, Kif23, Knl1, Kpna2, Kpnb1, Ldha, Lig1, Lman1,
Lmnb1, Lrrc59, Mad2l1, Magt1, Manf, Mcm2, Mcm3, Mcm4, Mcm5, Mcm6, Mcm7, Mif, Mki67, Mlec, Mpeg1, Psap, Mthfd1, Mybl2, Mzb1, Nap1l1, Nasp, Ncapd2, Ncapg2, Nedd4, Nme2,
Npm1, Nsd2, Nucleolin, Odc1, Oxct1, P4hb, Pa2g4, Pabpc1, Pabpc4, Paics, Pclaf, Pcna, Pdia3, Pdia4, Pdia6, Pdlim1, Pgam1, Pgk1, Phb2, Phgdh, Pkm, Plxnb2, Pola1, Pole, Polq,
Ppa1, Ppil1, Ppp1ca, Prc1, Psat1, Psmd1, Psmd2, Ptma, Ptpn22, Racgap1, Ran, Rangap1, Rbbp7, Rcc1, Rfc5, Rfwd3, Rgs1, Rpa1, Rpn1, Rpn2, Rps6ka1, Rrbp1, Rrm1, Rrm2, Cd36,
Scd2, Sdf2l1, Sec61a1, Septin11, Septin9, Sfxn1, Shmt2, Slc16a1, Slc25a5, Smc2, Smc4, Snd1, Spcs3, Spn, Srm, Ssr3, Ssrp1, St8sia6, Stip1, Stmn1, Supt16, Suz12, Tacc3, Tagln2, Tcp1,
Tent5c, Tfdp1, Timeless, Tkt, Tmpo, Top1, Top2a, Tpi1, Tuba1b, Tuba1c, Tubb4b, Tubb5, Txn1, Txndc5, Txnrd1, Ube2s, Uhrf1, Vcp, Vim, Wdhd1, Xbp1, Rad51, Ybx1, Ybx3, Ywhae

Down-regulated or lower (250):
Abca1, Abca2, AC109138.1, AC149090.1, Acap1, Acsf2, Adcy7, Akap8l, Akt3, Apoe, Arhgap4, Arhgap45, Arhgef1, Arhgef18, Arrb1, Atf7, Atp8a1, AW549877, B3gnt7, B4galnt1, Bach2, Bank1, Baz2b, Bcl6, Bicral,
Birc3, Brwd1, Btg1, Btg2, Btla, Cacna1i, Carns1, Cbx7, Cd22, Cd37, Cd55, Cd72, Cd84, Cers4, Chd3, Chd6, Chst15, Chst3, Ciita, Cirbp, Clcf1, Clec2i, Clk1, Cnn3, Coq8a,
Crem, Crlf2, Cxcr4, Cyp4f18, Dclk2, Ddx5, Cr2, Dennd1c, Dennd2d, Dennd5b, Dennd6b, Dgka, Dmac2, Dmxl1, Dnajb2, Dok3, Ebf1, Ephx1, Eps8l1, Ets1, Fam193b, Fbxl12, Fbxl20, Fcer2a, Fchsd2,
Fcmr, Fcrl1, Ffar1, Fgd3, Foxj2, Gabbr1, Gbp9, Gch1, Gdi1, Gigyf1, Gimap3, Gimap8, Gm20605, Gm8113, Gpr132, Gpr174, Gramd1a, Grap2, Gripap1, Gtpbp2, Gvin4, H2-Aa, H2-DMb1, H2-DMb2, H2-Eb2,
H2-Oa, H2-Ob, H2-Q5, Haao, Hba-a1, Hba-a2, Hbb-bs, Hbb-bt, Helz2, Icosl, Ifi213, Ift140, Ighd, Ikbkb, Il21r, Il27ra, Il4i1, Il4ra, Il9r, Ip6k1, Kbtbd11, Kctd12, Kdm6b, Kif21b, Klf2,
Kmt2c, Kmt2d, Kmt5b, Kras, Lats2, Leng8, Lfng, Litaf, Lmbr1l, Lpp, Lrrk2, Macf1, Map3k9, Map4k2, Mapk11, Mapk8ip3, Marchf1, Mllt6, Mylip, Neil1, Neurl3, Nfat5, Nr4a1, Tec, Nuak2,
Ogt, Orai2, P2rx4, P2ry10, Pcmtd2, Pde2a, Pde4b, Per1, Pgap1, Phf1, Pisd-ps1, Plcb2, Pnisr, Pnrc1, Pou6f1, Prkce, Pkd1, Ptk2b, Pxk, Ralgps2, Rapgef4, Rasal3, Rasgef1b, Rbm5, Rel,
Rflnb, Rnf167, Rsrp1, Samd9l, Samhd1, Satb1, Scn4a, Setbp1, Sfi1, Sh3bp2, Shank1, Shisa5, Siglecg, Slc12a6, Slc15a2, Slc25a37, Slc28a2, Smim14, Snn, Snx29, Snx8, Sorl1, Spns2, Srpk3, Srsf5,
Stap1, Stk11ip, Stk17b, Tasor, TAZ, Tbc1d10c, Tcp11l2, Tent5a, Tk2, Tlr1, Tmem245, Tnrc6b, Tnrc6c, Traf3ip3, Treml2, Trim12a, Trim26, Trim30b, Trim34a, Trim5, Trim7, Trp53i11, Trp53inp2, Tsc22d3, Tspan32,
Ttc14, Ttpal, Txnip, Uba7, Ube2d1, Vamp1, Vamp2, Vps37b, Xylt1, Ypel3, Zbtb10, Zbtb18, Zbtb37, Zbtb4, Zc3h12a, Zcchc7, Zdhhc18, Zer1, Zfp318, Zfp608, Zfp652, Zfp831, Zfp950, Zmym5, Zmynd11

Gene set: Dominant Virus-Derived Nanoparticle Antigen GSE112351 1
Study: GSE112351
